Organism: Mus musculus
Source: Enrichr library RNAseq Automatic GEO Signatures Mouse
Set type: genes differentially expressed between conditions of a GEO RNA-seq study

Up-regulated or higher (250):
Gpc6, Angptl1, Tmem98, Kank4, Pcgf2, Cdc42ep3, Pou6f1, Gas6, Ephb3, Zfp637, Marcks, Zc3hav1, Nav3, Rcor3, Ctdsp1, Prss35, Atoh8, AC152063.15, Cyp39a1, Pkp4, Smad6, Sspn, Serpinb9, Rps13-ps1, Zfp579,
Optn, Cilk1, Plb1, Ehd3, Mn1, Nkd1, Cirbp, Snrk, Nrbp2, Tmod3, Tet1, Cyb5a, Elmo1, Klf2, Oxct1, Dipk1a, Piezo2, Phf14, Tspyl4, Arf2, Clca3a2, Hdgfl3, Mid1, Tmpo, Qpct,
Cdkn1b, Pth1r, Cdh11, Prkaa2, Aldh3b1, A930004D18Rik, Ankrd44, Ust, Nrp2, Pdgfrb, Armcx6, Lrrc56, Klhdc8b, Isoc2a, BC029214, Plagl1, Foxo4, Plekhh3, Atg16l2, Podxl2, Slc7a5, Pcdh11x, Irak3, Hexb, Palmd,
Smim1, Sh3d19, Negr1, Meis2, Spats2l, Fam20c, Rarres1, Pcdhb17, Cobl, Gm3055, Rspo3, Fbln7, Foxc1, Cfh, Socs2, Smad9, Ptprm, Ttc22, Tsc22d3, Pltp, Nek6, Maml2, Gnao1, Irf5, Foxd2,
Gper1, Csrp2, Smarcc2, Kirrel3, Lrp3, Ncoa1, Kcnt2, Adamtsl1, Phactr2, Foxd1, Ablim1, Pde5a, Slc18b1, Kctd15, Dtx3, Pcm1, 9930012K11Rik, Calhm5, Itprid2, Phf10, Cdkn2c, Smpd3, Nagk, Adcy1, Pcyt1b,
Tcf7l1, Rgl1, Rybp, Akr1c14, Id4, Rex1bd, Mtss2, Spns2, Vamp5, Lgals9, Neo1, Dpep1, Brd8, Plce1, Arl14ep, Osgep, Arvcf, Cst3, Ebf3, Gpsm1, Rufy3, Gstt1, Tmem44, 1110038F14Rik, Kcp,
Samd14, Ncoa2, Arhgap5, Iqsec1, Mmp28, Zfta, Mid2, Rps6ka5, Cped1, Mgat3, Myo1b, Zfp90, Bmf, Itga9, Arap1, Tmem106a, Gm15387, Map3k3, Ccser1, Pkdcc, Pdlim2, Etl4, Gjc1, Pmp22, Lpl,
Npr3, Nherf2, Serpinf1, Zc3hav1l, Obsl1, Phactr1, 2810408A11Rik, Dzip1, Col8a2, Pygb, Wwc1, Zfp57, Fras1, Rnasel, Cbr1b, Cebpa, Celf2, Bmi1, Pcdha9, Gpcpd1, Cx3cl1, Aff3, Kdm6a, H2az2, Maged2,
Septin6, Zbtb20, Hey2, Nol3, Tdrd3, Arxes2, Pwwp3a, Helb, Trim34b, H2-DMb1, Jdp2, Idh2, B4galt4, Fzd1, Gab1, Adh1, Pex3, Macroh2a2, Col14a1, Pts, Ak3, Prkd3, Matn3, Aoc3, Aldh1l2,
Osbpl1a, Tle2, Ncald, Sgce, Adgrf5, Epas1, Abcd1, Pdzd4, Id2, Plppr3, Tmem9, Susd2, Itpr1, Sh3tc2, Arxes1, Ppp1r3c, C1s1, Deptor, Mpc2, Cldn34c1, Cxcl12, Sytl2, Zmynd11, Hykk, Foxf1

Down-regulated or lower (250):
Acsl4 Adgra1 Ak4 Aldh1a2 Aldoa Ampd3 Angptl2 Angptl7 Anxa8 Areg Por Arhgdib Arl4c Asah1 Ass1 Atcay Atosb Atp6v0e2 Bhlhe40 Bin1 Bnip3 Btg2 C77370 Ca5b Cd55
Cdkn1a Chd9 Chmp4c Chst1 Cisd3 Cmklr2 Coch Col7a1 Crabp1 Crabp2 Creld1 Crem Crmp1 Ctdsp2-ps Ctsw Cttnbp2nl Ctxnd1 Cxcl14 Cyria D030056L22Rik Daam1 Dach1 Dagla Ddias Des
Dgkk Dnajb5 Dock5 Dusp14 Dvl1 Dyrk3 Ece1 Eda2r Eef1a2 Endod1 Eno1 Enpp1 Epha7 Ereg Fam162a Fam174b Fam181b Fhdc1 Fosl1 Fosl2 Frmd8 Fxyd5 Galnt14 Gap43 Gja1
Gla Gm10108 Gm10110 Gm12070 Gm13882 Gm14137 GM20678 Gm42674 Gm6161 Gm8113 Gnai1 Gnb4 Gpi1 Gprc5a Grb14 Grid2 Gss Gsto1 Gvin2 Gxylt1 H2ac25 H2aj Hbegf Herc3 Hk2
Hoxa11 Hoxc10 Hoxd13 Hpcal1 Htr2a Htr7 Ica1 Icmt Ier3 Iffo2 Ifi30 Il4ra Inhbb Inka2 Ipo7 Itga3 Itpr3 Kcnh2 Kdm5d Mpp1 Kif5c Klhl26 Kpna2 Ldha Lhx9
Lif Lingo2 Lrrc15 Lrrc27 Lrrc32 Ly6a Fez1 Mak16 Manba Map3k20 Mapk13 Mapk6 Masp1 Mcub Miga1 Mogat2 Mpp2 Mpzl2 Myct1 Nabp1 Ncam1 Ndrg4 Nfil3 Nnat Noct
Nomo1 Nptx2 Nt5e Olfm3 Olr1 Osbpl3 Pabpc1l2b Pcdh19 Pcdh20 Pcdhgc5 Pde4d Pde8b Pfkl Pgam1 Pgd Piezo1 Pkm Pla2g7 Plat Plk2 Plxna1 Prl2c3 Procr Prr32 Psrc1
Ptger4 Ptk7 Ptprn Ptprz1 Pvr Pxylp1 Qsox1 Rcan1 Reep1 Reep2 Ripk2 Rmp64 Rpl39l Rprm S100a4 S100g Sap18 Sap18b Sc5d Scarb1 Selp Serpine1 Serpini1 Sgk1 Sh3bgrl2
Shox2 Sigmar1 Sipa1l3 Slc16a3 Slc17a9 Slc19a2 Slc20a1 Slc2a1 Slc4a8 Slc5a7 Slco2a1 Slitrk5 Sncg Sox10 Spcs3 Spred3 Srxn1 Steap1 Sting1 Stk38l Sulf1 Sult4a1 Tac1 Tbc1d2 Tbx3
Tbx5 Tfrc Tgm2 Thbs4 Timp1 Tle1 Tmem41b Tnfrsf11b Tnfrsf23 Tnfsf11 Tpd52 Tpi1 Tro Tsku Tslp Tssc4 Ttc13 Tuba8 Unc13c Vip Zdbf2 Zfp52 Zfp781b Zswim4 Zxda

Gene list: Imp1 Imp2 Clients Embryo GSE133242 1
Study: GSE133242
